Gene set: Genes Changed In HDACi 4B Vs Vehicle Treated Healthy Donor Blood Cells GSE30933
Species: Homo sapiens
Database: Enrichr library HDSigDB Human 2021
Study: GSE30933
Set type: gene signatures collected for Huntington's disease research
Resource: https://www.hdinhd.org/

Genes (1049):
ENO2, RNF157, SIRPB1, BMF, H1-2, RIMKLB, CCNYL1, KIF1A, H4C8, AVPI1, CNTNAP1, THEM6, CDC42EP4, GIMAP6, GBE1, SMAGP, SMAD3, CARD10, POLR3GL, BTK, GDPD5, MKKS, PSEN2, FOXC1, CAPN5,
DHRS4L2, C1QBP, TSPAN7, LSM12, FRMD6, FGF11, DDIT4, COMT, FBXO32, COG7, SPAG7, SLC16A11, PRUNE1, FASN, SLC1A3, MED8, ZNF526, ZDHHC11, SLC35B1, NUDT10, NTNG2, STAT4, ST3GAL5, SPRYD4, CXCL12,
MYADM, SLC44A1, ALG13, GZMA, STEAP3, SRPRB, CR2, ADI1, PLPP5, IL18R1, RYBP, KLF12, BPNT2, PPM1N, ID2, ROBO3, SLC22A23, PCCB, MYO7A, ZDHHC11B, CCNL2, NFIA, RBM17, SLC2A9, PMCHL2,
RIMS3, LGALS9, ESPN, FGFRL1, CCL2, DNAJC25-GNG10, CLEC12A, ABCA7, MXRA7, RBMX, SIRPG, STING1, CANX, PLOD1, PTMS, GATB, ATL3, NAV1, TMUB1, SLC22A17, ZNF217, TRIM69, THOC6, ME2, STX1A,
RTN3, ACOX1, GPR171, ATL1, GALR2, CCNYL3, PRXL2A, NABP1, TRIM7, FOXO4, BRICD5, FAM216A, TNFRSF17, ITPR2, ODAD3, ARMC6, CAMTA1, TYSND1, ITGB1BP2, CRYGS, PIGW, NLN, NLRP12, ABITRAM, EFNA1,
HSD17B8, LANCL2, ARHGAP30, CACNA1F, CLASP2, CCDC14, NT5DC2, PRDM8, TRIB2, NR2C2AP, PPP1R12C, YBX1, REXO2, CHD9, TM7SF2, DNAJB12, FBN2, P4HA2, MBOAT7, PGAP3, UBTD1, H4C14, ACSL5, TMEM192, DPH3,
TPST1, BCORL1, RTP4, COMMD1, SNX5, GIMAP8, HES6, CLEC4A, LRRC1, PSMA1, ABCB1, ADGRA2, CSNK1E, SUSD1, LMBR1L, ITM2C, ATP8B2, FSIP1, FCRLB, TUFT1, GTF2H3, SLC4A8, CNPY3, ABHD8, RPP25,
AP3M2, SNTB1, TNFRSF10C, UPK1A, FBXO44, PRKCB, SPRY1, ZNF580, FBXL8, TNFSF13, CXADR, SCAMP5, SCARB1, CHMP2A, RBM4B, MYOM1, APOBR, MAP3K12, RARA, SLFN11, CTLA4, CDCA7L, FICD, ARHGEF10, YWHAB,
RGS2, CAMLG, CLDN12, COPRS, MAGED2, PCK2, SRFBP1, APEX2, GTF2IRD1, ZNF444, CYP2R1, CYP2U1, PRR7, LACTB, SV2A, UTP14A, TCEA3, ARHGAP32, NDRG2, HMBS, PLAC8, RAPGEF6, CD84, LAIR1, SELENOM,
LRG1, PMCHL1, SQSTM1, RARRES1, RRP15, RHOC, HVCN1, TEDC1, ERP27, NT5M, NCF1B, CDK2, CRIP2, H2AJ, S1PR1, GCAT, TLCD3B, CGN, CCDC112, ANXA1, RCOR3, LAYN, CNIH1, MAN2B2, DBN1,
SPON1, RADX, ST8SIA1, HPS1, RALB, TP53, B4GALT4, NRXN2, EXTL2, ATP23, LYRM2, TUBB4A, ELOVL4, RAB37, SNAI3, OXR1, RALA, AHDC1, MRPS7, STAG3, CGAS, MMP7, SCIMP, MAMLD1, RAD51AP1,
CLIC6, MCRIP2, MAP3K6, GARRE1, LGALS4, EIF2B3, NOMO1, FAM234A, SNX8, HIP1, SFXN4, CALY, NOG, TSPAN9, GIPC1, ACTB, TMCC2, GRPEL2, NRBP2, SOX4, FXYD7, PYGO2, SERPINE2, CPT1B, RUNDC3A,
GFI1, YPEL1, EIF5A2, GMPPB, TMEM45B, NSDHL, FAM13A, PFKM, ANKDD1A, TRPV2, ENC1, NUPR1, SYNGR3, SUSD3, RPL37, DNAJC3, SUV39H1, CSRNP1, MAPRE3, MR1, PMCH, JADE2, NBN, SLC25A23, CYSLTR1,
CDC50B, MFGE8, PCBD1, STK17B, TBL1Y, VIPR1, WASHC2C, SGPL1, TTC27, ZMYM2, PIAS3, NRM, PLEKHG2, NRP1, WASHC2A, YJEFN3, WDR54, LGALS9B, ANGPTL6, PVRIG, FOXA3, CXXC5, CCDC34, TMEM44, H4C6,
ICOS, RASAL1, SNRK, TSPAN4, CDKN1C, MRPL24, MTHFD1L, TIPARP, KIFC2, PDE5A, DUSP8, TUBB4B, SHISA2, DENND2C, STARD10, TMEM169, TRIM46, POU4F1, CNOT9, SLC52A1, CAPRIN2, MTMR11, SPEG, ITFG2, CHCHD4,
NMB, NUDT11, CLDN7, ABLIM2, GABBR1, ACTRT3, HDAC7, SYTL3, GOLGA7B, CYP1A1, SH2D1A, ACY1, LYPLA1, GNL1, SPARC, DYRK3, FAM8A1, NOMO3, COPS7A, FDXR, PFAS, CNN3, SLC25A37, CD1D, NAT10,
TRNP1, AGMAT, FAM174A, DPH3P1, CUBN, LZTS3, ANKMY2, LAMA5, RELL2, TPCN2, ZNF775, RAB3IP, NR1H3, RBM3, PHF20, SYNGR1, DBNDD1, TMEM9, DHRS4, GPR160, EBNA1BP2, GRWD1, DHRS4L1, H4C5, DIXDC1,
MRTO4, OSTC, KLRG1, QKI, PDPK1, MFHAS1, EEF1A2, ZNF821, SLC26A6, RSU1, GPRASP2, RB1, FUOM, ABCA3, RASA3, GCHFR, JARID2, TMEM268, ZNF541, KNOP1, TMIE, PWWP3A, FAM184A, DESI1, SH3BGRL2,
DNAJC12, BORCS7, EIF4E2, TSPYL2, PLCD1, NAGPA, EARS2, DDTL, DNAJC25, POLR1C, YPEL4, FBXO6, FANCE, SUCNR1, BAIAP2L1, PHACTR1, COA4, TAPBPL, CYC1, GNG8, MIPEP, HCFC1R1, SCNN1A, PES1, HAUS4,
CACFD1, MYL6B, MT3, PMM2, ACLY, PKN3, URM1, MLLT11, FAM241B, UTP14C, RALGPS1, ALG1L2, CCNB1IP1, GSTM3, PGM2L1, TEAD2, COL6A3, KIAA0040, ILF3, MTARC1, KISS1R, WNT1, CETN2, TEX14, YPEL3,
H4C12, PCGF2, COQ2, GIT2, ISYNA1, ATP6V1E2, HPCAL4, ALDH6A1, SEPTIN6, DPP3, MMRN1, RING1, CYP4F22, ANO8, ASPRV1, MTURN, ENDOG, ARFGEF2, CCNYL2, BANF1, NRAS, H4C16, ZDHHC9, PODXL2, NCF1C,
H4C13, PHLDB1, P2RX1, GPI, ADGRL1, BCL9, TJP3, SEPTIN4, FLYWCH1, VCL, PLAAT3, TOB1, CRIP1, N4BP2L2, TMEM106C, H4C3, TCFL5, GRIN3B, RAB3C, PGLS, PLEKHH3, DNPEP, ANKHD1-EIF4EBP3, BMP2K, GPATCH4,
PLEKHA8, RASGRP3, RNASE4, REM2, ADARB1, CRTAP, DRC9, PLEKHA5, ADPRM, TMEM154, ISOC2, UFC1, LRRC41, TAFA1, ANKHD1, AMDHD1, RNF24, FERMT3, DDT, ARG2, SLC35D4, CIB2, CDH23, CAPN1, TMEM71,
ITGB7, GPR137, PTCH1, TUBA1A, LAPTM4B, MORC4, HEATR1, RABL2A, PGBD1, SEC22C, F12, CPT1C, UNC45A, PDZD4, XPNPEP2, IRF6, CYFIP2, EPHB6, DLL1, PLXDC1, ZNF219, AHSA1, SUSD4, WNT10B, PELI2,
PATJ, APOL6, HOXB7, PLEKHH2, NDFIP2, BRMS1, TNFRSF10A, PDIA6, SVIL, SNU13, SLC2A8, SLC29A2, COL9A2, CYB5D1, CLIP3, PRXL2C, CAMK2N1, TRIP10, GOSR2, H4C4, PDE12, TBL1X, ERBB3, MYO1D, HINT3,
PACSIN3, DGKD, CEP95, CDKAL1, ITPA, RAPGEF3, RRM2, ITGA3, RABAC1, POGLUT3, PPP4R4, H4C9, H4C1, AP5S1, CNPY4, PPP1R13L, FBXL16, PTRHD1, MPDU1, OSGIN1, ATG7, HSPA2, FHOD1, ATP5MC1, NRSN2,
NLGN2, IL12RB1, PDZD7, TCEA2, PERP, SPIB, ALG8, ZNF365, RTN2, BEGAIN, FAM181B, TNFSF4, ZNF346, HBG2, L3MBTL3, FYCO1, JSRP1, ELAPOR2, HSPH1, TSHZ3, ZBTB21, ABCG1, NME1-NME2, ENPP5, NFE2,
ILDR1, MST1L, HSD17B6, HDGF, PRRT3, MPZL2, ATP2B4, GLS, MYOM2, KAT6A, CD5, TTF2, ZNF607, PLEKHA8P1, GPRIN3, SKAP1, CENPS, SLC25A14, ATF5, NPAS1, CENPS-CORT, CKLF, ACP2, TRPC1, ZNF185,
LARS2, RIT1, PTRH1, ADCY4, PCOLCE, SYT11, MAPK3, H3-3A, CACYBP, JUP, PEMT, SIT1, MOB3C, GALK2, HBE1, OVGP1, ICAM2, BSPRY, MICAL1, CTIF, ZCWPW1, GTF2IRD2, TNFRSF10B, PFKFB4, TNFRSF14,
CPEB3, DLG4, PGAM4, DMAC2L, SLC6A6, PDPK2P, FRMD3, MGLL, GART, SLC43A1, RECK, SLFN13, TUBG2, PALLD, IL18RAP, PARVB, SEMA4D, ALG14, FAM86B2, MICOS13, RPS6KA5, FKBP2, NOMO2, GPAT3, DHDH,
PLOD3, ALYREF, SEPTIN3, LGALS9C, CDS1, FCRL2, ZNF467, ABHD16A, CYP1B1, TSEN2, ATP2A2, HOOK2, ZNF24, H4C2, TRMT2B, SYTL2, PLK4, NCF1, SGCE, H2BC5, MESP1, KMO, RASGEF1A, NCR3, PSMB10,
NACA, MAP4K2, SLC25A29, ARAP3, MST1, NAAA, SELENOS, SS18L1, SPINK2, PDIA4, NRTN, FZD3, SLC3A2, TMEM14A, PTH2, KCNK13, SLC29A1, APBA2, ICAM1, CKB, RABL3, GIT1, NME2, NME2P1, MAST4,
MYDGF, FHL1, IGSF3, PROS1, AXIN2, SPCS3, NTN5, GPR84, ANG, FLOT1, CRBN, LYPD3, RHOBTB3, TSPAN5, WDR4, MYH10, UBA7, CEP152, DHRS13, ATP1B2, GPX3, CMTM4, ZHX3, TOMM40, RUNDC3B,
SMARCD3, GALM, ERCC1, MYO1G, ADCY3, PGAM1, RRP9, ODC1, ADCK1, RESF1, DPH2, LTBP4, MRPL54, DDX47, NDUFA9, COX8A, ADRB2, GSE1, GDPD3, PCSK5, GNA11, FEZ2, MRPL27, MPHOSPH6, NKD2,
TOR3A, MAOA, NOXA1, SIRT4, ARMCX5-GPRASP2, MAPK13, WAC, BEX3, FSD1, G6PC3, ERRFI1, GSPT2, SPCS2, H3-5, IL27RA, RAI2, ASAP3, ECRG4, RRP12, GTF2IRD2B, PPFIA3, MPZL1, CEP70, ARMCX2, CHD7,
UBALD2, TIA1, FAM86B1, DIMT1, CD96, EPHA1, IPO4, HM13, SERPINI1, GGCT, DNM1L, NRGN, MLEC, SRM, RAB11FIP5, MMP25, MAST1, UBFD1, FXYD1, CPSF2, FEZ1, HABP4, METRN, TUBB3, WDR12,
CITED4, CHST7, DNAJA4, PLCL2, REXO5, PCNX2, EEF2KMT, TLE3, PNMA2, CBX7, ADAMTS6, SLC5A6, CAVIN1, FNBP1L, FOXO3, LINS1, ZDHHC19, OCEL1, ZDHHC24, REEP5, YPEL2, URB2, AMOT, ZFP90, CNFN,
TBC1D15, NOD2, ZCCHC24, HBG1, POMGNT2, H4C11, APOLD1, RNASEL, ALG1, DUS3L, SAMD1, ESR1, ZNF518B, RAI1, GTF3C6, RBM28, PAK1IP1, SCARF2, FXYD2, ELAPOR1, DNPH1, PIANP, OLR1, NCKAP1, STPG1,
TNNT1, EFHD1, RCN1, CAPN12, H1-10, DCHS1, NMRK1, SEMA4F, PFKP, PSMB5, UBQLNL, B9D2, SOX8, TUBB6, GNL3L, ADAMTS4, RABL2B, NME4, LY9, LRRC20, FBXO2, LST1, MARCKSL1, PTK2, ANKRD55,
LAIR2, F2RL1, FCRL1, MAN2A2, GAL3ST4, CDK18, AP1B1, MRGBP, TNFRSF10D, PRDX3, ATP6V1F, DDAH2, RAB24, DOCK3, ECD, FERMT2, MRPL15, LETM1, P3H3, HECW2, PTPN2, TMEM59L, ADAMTSL5, TPTEP2-CSNK1E, TUBB2B,
ARSB, TTC21A, DOK4, SAMD4A, PGBD2, PCSK1N, SIDT2, ARMC10, NECTIN3, PPP2R2B, ELOVL1, P3H4, PRRT2, NOP16, EPC1, FGF9, CORO6, NOSIP, JAG2, CTNNAL1, BLNK, MYO1C, MAP3K20, CLYBL, CTPS1,
SLC52A2, H4C15, GPC2, CLDND2, PLXNB1, SLC17A7, RPS21, CDC7, FYN, RNH1, AFG3L2, PEX10, ACO2, SRPK2, PEBP1, DLK2, GAMT, DNHD1, HAMP, FOXD2, GUF1, GUCD1, ZBTB3, ENPP4
